LJP007 A549 24H-GSK-1059615-10
Homo sapiens, Enrichr library LINCS L1000 Chem Pert

Set type: genes differentially expressed after treatment with a drug or compound
Resource: https://clue.io/

Up-regulated or higher (27):
AHNAK2, BEX1, CAMLG, CCDC92, CIRBP, CYP1B1, DEPTOR, DUSP6, FOXO4, GADD45B, GSTZ1, HDAC6, HTATIP2, IGBP1, KCNMA1, P4HTM, PRUNE2, SAT1, SERPINE1, SNHG32, SPATA20, STX1A, SYT17, TCEA2, TPP1,
TSC22D1, TXNIP

Down-regulated or lower (29):
MFAP4, IL32, MPZL1, CEACAM5, IL7R, NAV3, LRRC17, CENPU, PTGDS, CCND3, ZBTB18, CEACAM6, FGFR3, POLE2, IL13RA2, GINS2, HOXB6, FKBP14, USP1, VAV3, DACH1, TCL1A, GUCY1A1, TOX3, EIF1AX,
COL1A1, MYCBP, CSRP2, SCGB2A2
